# LJP006 A549 24H-BMS-387032-0.37

Organism: Homo sapiens
Source: Enrichr library LINCS L1000 Chem Pert
Set type: genes differentially expressed after treatment with a drug or compound
Resource: https://clue.io/

Up-regulated or higher (166):
C3, LAMC2, IL6ST, PTPRN2, PRDX2, CCL8, YTHDF1, C1orf54, VAMP3, CX3CL1, GPM6A, LOC283683, TKTL1, MS4A6A, CD4, KRT19, DNAJC6, AIF1, FOSL1, PDGFD, ECM1, SLC1A3, CHERP, KRT23, CXCR4,
OLFM4, PLAT, DLX2, MT2A, MT1X, ASPN, MDM2, RNASE1, TJP2, SCGB2A2, ATF3, VSIG4, PLEKHF2, RNF128, GLUL, ISG15, F3, PECAM1, GSTM3, MAFF, CFI, CTSB, CD93, A2M, GPX3,
SERPINB2, RND3, GADD45A, IFIT2, GPNMB, MS4A4A, TSPAN7, ANXA3, MT1HL1, BHMT2, PDGFC, EPAS1, PDK4, SDC2, VTCN1, LAPTM5, RNASET2, CRABP1, IGFBP7, ANXA10, CDKN1A, SELENOP, COLEC12, ALDH1A3, GNA13,
MAFB, DNTTIP2, CLEC2B, SYBU, GAD1, CFB, DUSP14, APOC2, CLEC3B, SESN1, GPRC5B, SCPEP1, MT1E, TACSTD2, CYBRD1, FUCA1, CYP2A6, JAG1, CCL2, MME, TMT1A, SERPINE1, ZMAT3, HMOX1, ELL2,
NMU, MT1H, STX12, SERPINA3, LAMP1, GTF2B, ZNF91, PDE2A, H1-2, ABAT, ADH1B, MCTP1, RIOK3, SAMD4A, MINDY1, MXRA7, ADIRF, UFM1, CD163, FCGR1BP, CXCL14, AGT, BST2, RSL1D1, EMP1,
BCL10, NR4A2, VDAC1, CTSG, MT1F, BHLHE40, FBP1, RAC2, CPB1, TIMP3, MAOA, CCN1, HHEX, SERPINA5, F8, VWA5A, PER2, JAM2, TENT5A, KCNJ16, EGR1, SCUBE2, ALB, FEZ1, REG1A,
AKAP12, IFITM1, PHLDA1, ACKR3, ALDH5A1, CPE, TFPI, HBEGF, MT1M, GATA2, MT1G, C1QB, CDK6, AOC1, CXCL10, NID1

Down-regulated or lower (82):
- NTS (neurotensin)
- TSPYL5 (TSPY like 5)
- TUBB4B (tubulin beta 4B class IVb)
- CDC6 (cell division cycle 6)
- NIBAN1 (niban apoptosis regulator 1)
- MYO10 (myosin X)
- GTPBP8 (GTP binding protein 8)
- ZBTB38 (zinc finger and BTB domain containing 38)
- IGF1R (insulin like growth factor 1 receptor)
- LGR5 (leucine rich repeat containing G protein-coupled receptor 5)
- ADGRG2 (adhesion G protein-coupled receptor G2)
- CD24 (CD24 molecule)
- H1-0 (H1.0 linker histone)
- TPM2 (tropomyosin 2)
- HMGCS1 (3-hydroxy-3-methylglutaryl-CoA synthase 1)
- VCAN (versican)
- SLC26A2 (solute carrier family 26 member 2)
- CEMIP (cell migration inducing hyaluronidase 1)
- DLGAP5 (DLG associated protein 5)
- STEAP1 (STEAP family member 1)
- CCNA2 (cyclin A2)
- HSPA2 (heat shock protein family A (Hsp70) member 2)
- IMPA2 (inositol monophosphatase 2)
- TBL1X (transducin beta like 1 X-linked)
- HSPA1A (heat shock protein family A (Hsp70) member 1A)
- TLE1 (TLE family member 1, transcriptional corepressor)
- PDS5A (PDS5 cohesin associated factor A)
- CRIP1 (cysteine rich protein 1)
- ALDH3A1 (aldehyde dehydrogenase 3 family member A1)
- RAB4A (RAB4A, member RAS oncogene family)
- CKAP4 (cytoskeleton associated protein 4)
- ERBB2 (erb-b2 receptor tyrosine kinase 2)
- HMGB3 (high mobility group box 3)
- CA12 (carbonic anhydrase 12)
- MBNL1 (muscleblind like splicing regulator 1)
- MAP7 (microtubule associated protein 7)
- DPYSL2 (dihydropyrimidinase like 2)
- PTP4A3 (protein tyrosine phosphatase 4A3)
- CEP55 (centrosomal protein 55)
- EZH2 (enhancer of zeste 2 polycomb repressive complex 2 subunit)
- KLF2 (KLF transcription factor 2)
- CDC25B (cell division cycle 25B)
- RAB15 (RAB15, member RAS oncogene family)
- RGS2 (regulator of G protein signaling 2)
- PBK (PDZ binding kinase)
- ID2 (inhibitor of DNA binding 2)
- CDC20 (cell division cycle 20)
- FKBP11 (FKBP prolyl isomerase 11)
- DDIT4 (DNA damage inducible transcript 4)
- S100A7 (S100 calcium binding protein A7)
- CEP15 (centrosomal protein 15)
- SMC4 (structural maintenance of chromosomes 4)
- TOP2A (DNA topoisomerase II alpha)
- CEACAM5 (CEA cell adhesion molecule 5)
- GLRX (glutaredoxin)
- AQP3 (aquaporin 3 (Gill blood group))
- CENPA (centromere protein A)
- TUBB3 (tubulin beta 3 class III)
- BRCA1 (BRCA1 DNA repair associated)
- ASPM (assembly factor for spindle microtubules)
- MUC5B (mucin 5B, oligomeric mucus/gel-forming)
- PSMG1 (proteasome assembly chaperone 1)
- LXN (latexin)
- HSPA8 (heat shock protein family A (Hsp70) member 8)
- AURKA (aurora kinase A)
- THAP11 (THAP domain containing 11)
- CDK19 (cyclin dependent kinase 19)
- POLE2 (DNA polymerase epsilon 2, accessory subunit)
- MGAT2 (alpha-1,6-mannosyl-glycoprotein 2-beta-N-acetylglucosaminyltransferase)
- HPGD (15-hydroxyprostaglandin dehydrogenase)
- MELK (maternal embryonic leucine zipper kinase)
- CMAHP (cytidine monophospho-N-acetylneuraminic acid hydroxylase, pseudogene)
- ALDH2 (aldehyde dehydrogenase 2 family member)
- PPP2R3C (protein phosphatase 2 regulatory subunit B''gamma)
- ATP1B1 (ATPase Na+/K+ transporting subunit beta 1)
- FADS1 (fatty acid desaturase 1)
- CCNB2 (cyclin B2)
- RPP25 (ribonuclease P/MRP subunit p25)
- ECT2 (epithelial cell transforming 2)
- HOXC6 (homeobox C6)
- TACC2 (transforming acidic coiled-coil containing protein 2)
- AK1 (adenylate kinase 1)
